Perturb_9238_KD_ENL_SRP074134
Homo sapiens, Harmonizome dataset PerturbAtlas Signatures of Differentially Expressed Genes for Gene Perturbations

KD perturbation targeting ENL in iCas9-MOLM-13 cell line (Study accession: SRP074134) (PerturbAtlas)

Set type: gene perturbation
Association: gene-gene perturbation associations by differential expression of gene A following perturbation of gene B
Measurement: gene expression by RNA-seq

Increased expression (100):
- FOS (Fos proto-oncogene, AP-1 transcription factor subunit)
- EPAS1 (endothelial PAS domain protein 1)
- NANOS1 (nanos C2HC-type zinc finger 1)
- SOCS3 (suppressor of cytokine signaling 3)
- TP53INP2 (tumor protein p53 inducible nuclear protein 2)
- SGK1 (serum/glucocorticoid regulated kinase 1)
- PHLDA1 (pleckstrin homology like domain family A member 1)
- SMIM3 (small integral membrane protein 3)
- ITGA6 (integrin subunit alpha 6)
- ST8SIA6 (ST8 alpha-N-acetyl-neuraminide alpha-2,8-sialyltransferase 6)
- SCUBE1 (signal peptide, CUB domain and EGF like domain containing 1)
- RGS1 (regulator of G protein signaling 1)
- CD38 (CD38 molecule)
- HCN2 (hyperpolarization activated cyclic nucleotide gated potassium and sodium channel 2)
- RAB37 (RAB37, member RAS oncogene family)
- FURIN (furin, paired basic amino acid cleaving enzyme)
- BEX1 (brain expressed X-linked 1)
- TMEM116 (transmembrane protein 116)
- IDUA (alpha-L-iduronidase)
- ITGAM (integrin subunit alpha M)
- PECAM1 (platelet and endothelial cell adhesion molecule 1)
- FAM20C (FAM20C golgi associated secretory pathway kinase)
- GRN (granulin precursor)
- SLC37A2 (solute carrier family 37 member 2)
- FOXO1 (forkhead box O1)
- SERINC2 (serine incorporator 2)
- OLIG1 (oligodendrocyte transcription factor 1)
- NCF1 (neutrophil cytosolic factor 1)
- PPIC (peptidylprolyl isomerase C)
- COL9A2 (collagen type IX alpha 2 chain)
- PSAP (prosaposin)
- PEAK3 (PEAK family member 3)
- KSR1 (kinase suppressor of ras 1)
- UBASH3B (ubiquitin associated and SH3 domain containing B)
- MYOF (myoferlin)
- TGM5 (transglutaminase 5)
- SEMA6A (semaphorin 6A)
- CD209 (CD209 molecule)
- ACSL1 (acyl-CoA synthetase long chain family member 1)
- RBM47 (RNA binding motif protein 47)
- SLC43A2 (solute carrier family 43 member 2)
- S1PR3 (sphingosine-1-phosphate receptor 3)
- MMP17 (matrix metallopeptidase 17)
- VENTX (VENT homeobox)
- MSC (musculin)
- NHSL2 (NHS like 2)
- SRGN (serglycin)
- NPDC1 (neural proliferation, differentiation and control 1)
- SEMA6B (semaphorin 6B)
- KLF4 (KLF transcription factor 4)
- SLURP1 (secreted LY6/PLAUR domain containing 1)
- CHST3 (carbohydrate sulfotransferase 3)
- BMP2 (bone morphogenetic protein 2)
- JUN (Jun proto-oncogene, AP-1 transcription factor subunit)
- EPB41L3 (erythrocyte membrane protein band 4.1 like 3)
- NXF3 (nuclear RNA export factor 3)
- TYMP (thymidine phosphorylase)
- REEP6 (receptor accessory protein 6)
- CFD (complement factor D)
- C3orf80 (chromosome 3 open reading frame 80)
- ALOX5AP (arachidonate 5-lipoxygenase activating protein)
- CCDC159 (coiled-coil domain containing 159)
- TAOK3 (TAO kinase 3)
- MARCHF2 (membrane associated ring-CH-type finger 2)
- CD82 (CD82 molecule)
- HMOX1 (heme oxygenase 1)
- BIN2 (bridging integrator 2)
- CD1D (CD1d molecule)
- CSF1R (colony stimulating factor 1 receptor)
- NFAM1 (NFAT activating protein with ITAM motif 1)
- CCNA1 (cyclin A1)
- HACD1 (3-hydroxyacyl-CoA dehydratase 1)
- ATXN1 (ataxin 1)
- NFE2 (nuclear factor, erythroid 2)
- MMP2 (matrix metallopeptidase 2)
- SDSL (serine dehydratase like)
- NPTXR (neuronal pentraxin receptor)
- CHI3L1 (chitinase 3 like 1)
- FTH1 (ferritin heavy chain 1)
- ABTB2 (ankyrin repeat and BTB domain containing 2)
- COL6A3 (collagen type VI alpha 3 chain)
- SMOX (spermine oxidase)
- MAN2A2 (mannosidase alpha class 2A member 2)
- EGR1 (early growth response 1)
- IQSEC2 (IQ motif and Sec7 domain ArfGEF 2)
- PLXDC2 (plexin domain containing 2)
- ELANE (elastase, neutrophil expressed)
- PIWIL4 (piwi like RNA-mediated gene silencing 4)
- FGFR3 (fibroblast growth factor receptor 3)
- ARSA (arylsulfatase A)
- SLC27A2 (solute carrier family 27 member 2)
- ADCY9 (adenylate cyclase 9)
- NRBP2 (nuclear receptor binding protein 2)
- VPS9D1 (VPS9 domain containing 1)
- DLX2 (distal-less homeobox 2)
- PRSS12 (serine protease 12)
- CA8 (carbonic anhydrase 8 (inactive))
- EVI5L (ecotropic viral integration site 5 like)
- DUSP6 (dual specificity phosphatase 6)
- FES (FES proto-oncogene, tyrosine kinase)

Decreased expression (100):
- RAPSN (receptor associated protein of the synapse)
- TNFRSF19 (TNF receptor superfamily member 19)
- CCR2 (C-C motif chemokine receptor 2)
- NIBAN3 (niban apoptosis regulator 3)
- DDN (dendrin)
- AKAP7 (A-kinase anchoring protein 7)
- ZNF395 (zinc finger protein 395)
- MPO (myeloperoxidase)
- INSIG1 (insulin induced gene 1)
- ACP3 (acid phosphatase 3)
- RUBCNL (rubicon like autophagy enhancer)
- DTX4 (deltex E3 ubiquitin ligase 4)
- CYP2W1 (cytochrome P450 family 2 subfamily W member 1)
- SCD (stearoyl-CoA desaturase)
- TBC1D30 (TBC1 domain family member 30)
- MYC (MYC proto-oncogene, bHLH transcription factor)
- TMEM45A (transmembrane protein 45A)
- CTSG (cathepsin G)
- KLHL13 (kelch like family member 13)
- ARL4C (ARF like GTPase 4C)
- IL7R (interleukin 7 receptor)
- MPEG1 (macrophage expressed 1)
- SLC38A5 (solute carrier family 38 member 5)
- AFF3 (ALF transcription elongation factor 3)
- ALDOC (aldolase, fructose-bisphosphate C)
- HEG1 (heart development protein with EGF like domains 1)
- C12orf75 (chromosome 12 open reading frame 75)
- MFAP4 (microfibril associated protein 4)
- MLLT1 (MLLT1 super elongation complex subunit)
- PM20D2 (peptidase M20 domain containing 2)
- NXT2 (nuclear transport factor 2 like export factor 2)
- HMGCS1 (3-hydroxy-3-methylglutaryl-CoA synthase 1)
- ATP1A2 (ATPase Na+/K+ transporting subunit alpha 2)
- CCNG2 (cyclin G2)
- BLNK (B cell linker)
- DZIP1 (DAZ interacting zinc finger protein 1)
- FADS1 (fatty acid desaturase 1)
- MICAL2 (microtubule associated monooxygenase, calponin and LIM domain containing 2)
- CSRP2 (cysteine and glycine rich protein 2)
- DDIT4 (DNA damage inducible transcript 4)
- PHKA1 (phosphorylase kinase regulatory subunit alpha 1)
- SPOCK2 (SPARC (osteonectin), cwcv and kazal like domains proteoglycan 2)
- SLC38A1 (solute carrier family 38 member 1)
- STC2 (stanniocalcin 2)
- FCGR2B (Fc gamma receptor IIb)
- MT1X (metallothionein 1X)
- CA2 (carbonic anhydrase 2)
- SHISA2 (shisa family member 2)
- GNG2 (G protein subunit gamma 2)
- GPT2 (glutamic--pyruvic transaminase 2)
- PHGDH (phosphoglycerate dehydrogenase)
- TXNIP (thioredoxin interacting protein)
- ABCD2 (ATP binding cassette subfamily D member 2)
- TEX15 (testis expressed 15, meiosis and synapsis associated)
- DHCR7 (7-dehydrocholesterol reductase)
- SIDT1 (SID1 transmembrane family member 1)
- ZBED3 (zinc finger BED-type containing 3)
- TMEM135 (transmembrane protein 135)
- PDE4A (phosphodiesterase 4A)
- ETV1 (ETS variant transcription factor 1)
- NR1D2 (nuclear receptor subfamily 1 group D member 2)
- TERT (telomerase reverse transcriptase)
- RRM2 (ribonucleotide reductase regulatory subunit M2)
- DEPP1 (DEPP autophagy regulator 1)
- AJUBA (ajuba LIM protein)
- PFKFB4 (6-phosphofructo-2-kinase/fructose-2,6-biphosphatase 4)
- CCR1 (C-C motif chemokine receptor 1)
- PSAT1 (phosphoserine aminotransferase 1)
- SQLE (squalene epoxidase)
- KIF15 (kinesin family member 15)
- BNIP3 (BCL2 interacting protein 3)
- GUCY2C (guanylate cyclase 2C)
- ALDH1L2 (aldehyde dehydrogenase 1 family member L2)
- TMEM255A (transmembrane protein 255A)
- POLR3G (RNA polymerase III subunit G)
- TTK (TTK protein kinase)
- ELAVL4 (ELAV like RNA binding protein 4)
- UNG (uracil DNA glycosylase)
- MCM10 (minichromosome maintenance 10 replication initiation factor)
- DEPDC1B (DEP domain containing 1B)
- BCAT1 (branched chain amino acid transaminase 1)
- FERMT1 (FERM domain containing kindlin 1)
- SLC29A1 (solute carrier family 29 member 1 (Augustine blood group))
- NCAPG (non-SMC condensin I complex subunit G)
- DSCC1 (DNA replication and sister chromatid cohesion 1)
- DLGAP5 (DLG associated protein 5)
- LSS (lanosterol synthase)
- SLITRK5 (SLIT and NTRK like family member 5)
- ULBP1 (UL16 binding protein 1)
- UHRF1 (ubiquitin like with PHD and ring finger domains 1)
- CAMKV (CaM kinase like vesicle associated)
- CSRP3 (cysteine and glycine rich protein 3)
- ABCC4 (ATP binding cassette subfamily C member 4 (PEL blood group))
- SEMA7A (semaphorin 7A (JohnMiltonHagen blood group))
- DENND11 (DENN domain containing 11)
- FYN (FYN proto-oncogene, Src family tyrosine kinase)
- MCM6 (minichromosome maintenance complex component 6)
- MSH2 (mutS homolog 2)
- SLC16A9 (solute carrier family 16 member 9)
- HMGN5 (high mobility group nucleosome binding domain 5)
